Organism: Homo sapiens
Source: Enrichr library LINCS L1000 Chem Pert
Set type: genes differentially expressed after treatment with a drug or compound
Resource: https://clue.io/

Up-regulated or higher (86):
AAK1, AASS, ADCY2, ADCYAP1, ADH5, AGO2, ALDOB, ANP32A, AOX1, AP2S1, APEH, APOE, ARHGAP19, ARHGEF3, ASRGL1, BDKRB2, BIRC2, C2CD5, C6orf62, CACNA1G, CAPRIN1, CASKIN2, CBLL1, CCDC144A, CCDC22,
CCKAR, CCL25, CCND1, CCND2, CD44, CDH3, CDHR1, CEP76, CEP97, CFH, CIAPIN1, CLDN7, CLN3, CPD, CPNE6, CRBN, CREB1, CRELD2, CTF1, DCAF10, DNTTIP2, DPM2, DTL, EIF4B, EMC7,
EP300, EPB41L3, ERLIN1, FBXO9, FERRY3, FLJ42627, GAR1, GHR, GPATCH1, GRN, GTF2H2B, GYS1, HDC, HSD17B11, IL27RA, JPT2, JUN, MAIP1, MNAT1, NPRL3, NR3C1, NRG1, PAX4, PHKB, PKP3,
PLCE1, PLS1, PTK2B, SGF29, SOS2, STXBP2, SYNGR3, UBE2C, VWA7, WASHC3, XPNPEP2

Down-regulated or lower (17):
IL6ST SRGN PIGB TALDO1 DSG2 APBB2 NRSN2 POP4 MELK EGFR TANC2 HBS1L SPINK2 CPOX SRC SOD2 MYO1F

Set: CPC013 A375 6H-BRD-A32214171-10.0
